Organism: Homo sapiens
Source: Enrichr library LINCS L1000 Chem Pert
Set type: genes differentially expressed after treatment with a drug or compound
Resource: https://clue.io/

Up-regulated or higher (91):
- YME1L1 (YME1 like 1 ATPase)
- GGCX (gamma-glutamyl carboxylase)
- NASP (nuclear autoantigenic sperm protein)
- DUSP11 (dual specificity phosphatase 11)
- FOXM1 (forkhead box M1)
- CENPQ (centromere protein Q)
- HTR5A (5-hydroxytryptamine receptor 5A)
- GCLC (glutamate-cysteine ligase catalytic subunit)
- INF2 (inverted formin 2)
- CRTAP (cartilage associated protein)
- CCDC30 (coiled-coil domain containing 30)
- ORC1 (origin recognition complex subunit 1)
- YRDC (yrdC N6-threonylcarbamoyltransferase domain containing)
- ZNF83 (zinc finger protein 83)
- RTN3 (reticulon 3)
- PRKX (protein kinase cAMP-dependent X-linked catalytic subunit)
- INPP5B (inositol polyphosphate-5-phosphatase B)
- NPM1 (nucleophosmin 1)
- NR0B1 (nuclear receptor subfamily 0 group B member 1)
- CAST (calpastatin)
- TJAP1 (tight junction associated protein 1)
- SFRP1 (secreted frizzled related protein 1)
- ARIH1 (ariadne RBR E3 ubiquitin protein ligase 1)
- AOX1 (aldehyde oxidase 1)
- ABHD6 (abhydrolase domain containing 6, acylglycerol lipase)
- HLA-DRA (major histocompatibility complex, class II, DR alpha)
- DNMT1 (DNA methyltransferase 1)
- ATP6V0A1 (ATPase H+ transporting V0 subunit a1)
- ATN1 (atrophin 1)
- HAVCR1 (hepatitis A virus cellular receptor 1)
- CCND2 (cyclin D2)
- TCP10L3 (t-complex 10 like 3 (pseudogene))
- KCNK15 (potassium two pore domain channel subfamily K member 15)
- CDC14B (cell division cycle 14B)
- ASPN (asporin)
- FBXO24 (F-box protein 24)
- IER3 (immediate early response 3)
- PCBD1 (pterin-4 alpha-carbinolamine dehydratase 1)
- PRPF18 (pre-mRNA processing factor 18)
- KPNB1 (karyopherin subunit beta 1)
- LMX1B (LIM homeobox transcription factor 1 beta)
- CEP76 (centrosomal protein 76)
- TAPBPL (TAP binding protein like)
- TAX1BP1 (Tax1 binding protein 1)
- CPD (carboxypeptidase D)
- ANXA2P1 (annexin A2 pseudogene 1)
- BTF3P11 (basic transcription factor 3 pseudogene 11)
- TIMP3 (TIMP metallopeptidase inhibitor 3)
- RGS9 (regulator of G protein signaling 9)
- ITGB1BP1 (integrin subunit beta 1 binding protein 1)
- GTPBP8 (GTP binding protein 8)
- PCNA (proliferating cell nuclear antigen)
- NPR1 (natriuretic peptide receptor 1)
- IMPG1 (interphotoreceptor matrix proteoglycan 1)
- TBC1D1 (TBC1 domain family member 1)
- DEFB1 (defensin beta 1)
- PATJ (PATJ crumbs cell polarity complex component)
- ANGEL2 (angel homolog 2)
- PTP4A2 (protein tyrosine phosphatase 4A2)
- TSKU (tsukushi, small leucine rich proteoglycan)
- KTN1 (kinectin 1)
- TM4SF1 (transmembrane 4 L six family member 1)
- COL4A3 (collagen type IV alpha 3 chain)
- PTPRF (protein tyrosine phosphatase receptor type F)
- ITGA4 (integrin subunit alpha 4)
- INO80B (INO80 complex subunit B)
- FSD1 (fibronectin type III and SPRY domain containing 1)
- KCNJ14 (potassium inwardly rectifying channel subfamily J member 14)
- CYP51A1 (cytochrome P450 family 51 subfamily A member 1)
- ENPP1 (ectonucleotide pyrophosphatase/phosphodiesterase 1)
- COPS7B (COP9 signalosome subunit 7B)
- DECR2 (2,4-dienoyl-CoA reductase 2)
- HMBS (hydroxymethylbilane synthase)
- GNG5 (G protein subunit gamma 5)
- KBTBD11 (kelch repeat and BTB domain containing 11)
- PSORS1C2 (psoriasis susceptibility 1 candidate 2)
- MARS1 (methionyl-tRNA synthetase 1)
- XK (X-linked Kx blood group antigen, Kell and VPS13A binding protein)
- KARS1 (lysyl-tRNA synthetase 1)
- IL22RA1 (interleukin 22 receptor subunit alpha 1)
- NR0B2 (nuclear receptor subfamily 0 group B member 2)
- MPZL1 (myelin protein zero like 1)
- HNRNPH2 (heterogeneous nuclear ribonucleoprotein H2)
- DTNA (dystrobrevin alpha)
- C5 (complement C5)
- CACYBP (calcyclin binding protein)
- NFKBIB (NFKB inhibitor beta)
- CAPN9 (calpain 9)
- NPRL3 (NPR3 like, GATOR1 complex subunit)
- ZNF821 (zinc finger protein 821)
- IGHM (immunoglobulin heavy constant mu)

Down-regulated or lower (33):
- ABCD1 (ATP binding cassette subfamily D member 1)
- AKR1C1 (aldo-keto reductase family 1 member C1)
- APOC4 (apolipoprotein C4)
- AQP1 (aquaporin 1 (Colton blood group))
- ARHGAP15 (Rho GTPase activating protein 15)
- ARHGAP35 (Rho GTPase activating protein 35)
- ASGR2 (asialoglycoprotein receptor 2)
- CALU (calumenin)
- CASP10 (caspase 10)
- CBLB (Cbl proto-oncogene B)
- CD86 (CD86 molecule)
- CD8A (CD8 subunit alpha)
- CLDN7 (claudin 7)
- CNPPD1 (cyclin Pas1/PHO80 domain containing 1)
- CPNE6 (copine 6)
- DLEC1 (DLEC1 cilia and flagella associated protein)
- EHD1 (EH domain containing 1)
- FBXO38 (F-box protein 38)
- FOXG1 (forkhead box G1)
- GAPDH (glyceraldehyde-3-phosphate dehydrogenase)
- GGCX (gamma-glutamyl carboxylase)
- GNA15 (G protein subunit alpha 15)
- GOLGB1 (golgin B1)
- GRTP1 (growth hormone regulated TBC protein 1)
- HEMK1 (HemK methyltransferase 1, mitochondrial release factors N(5)-glutamine)
- IGFBP2 (insulin like growth factor binding protein 2)
- KDELR2 (KDEL endoplasmic reticulum protein retention receptor 2)
- KRIT1 (KRIT1 ankyrin repeat containing)
- NTRK2 (neurotrophic receptor tyrosine kinase 2)
- PAPPA2 (pappalysin 2)
- REX1BD (required for excision 1-B domain containing)
- TMEM267 (transmembrane protein 267)
- ZWILCH (zwilch kinetochore protein)

Gene set: CPC001 HCC515 24H-mmpx-10.0
